Gene set: BRD-K36740062_GSK-1070916_HA1E_24_h_0.04_um
Species: Homo sapiens
Database: Harmonizome dataset LINCS L1000 CMAP Signatures of Differentially Expressed Genes for Small Molecules
Set type: small molecule perturbation
Association: gene-small molecule associations by differential expression of gene following small molecule perturbation
Measurement: gene expression by L1000 assay

Increased expression (34):
NTS, ITM2A, KLK11, TFPI2, AUTS2, INTS3, CX3CR1, TOP2A, EPHX1, CLU, CYFIP2, BPHL, LAMP5, MYRF, 1060P11.3, TGFBR3, SPRY2, GPR37, H2BC12L, REEP5, SERINC5, HOXB6, TM9SF3, ALDH5A1, ATP8A1,
GUSBP3, ADAM10, PPBP, IKZF1, HOXC6, MARCKS, PEG10, GNG11, H2BC12

Decreased expression (31):
COL8A2, MMP9, FABP7, DNMT3A, NDRG1, CCL20, SERPINB5, RAE1, CPQ, ADAMTS5, TRAPPC3, CRYAB, IGFBP5, PLA2G2A, SERPING1, VNN1, IPO13, PYROXD1, GBP1, MMP7, MT1H, CA12, PERP, DIPK1A, ITGBL1,
SULF1, POSTN, MT1F, PIGB, MFAP5, CEMIP
